Organism: Homo sapiens
Source: Harmonizome dataset NIBR DRUG-seq U2OS MoA Box Gene Expression Profiles
Set type: drug perturbation
Association: gene-drug perturbation associations by differential expression of gene following drug perturbation
Measurement: gene expression by RNA-seq

Increased expression (5):
PDIA4, NPY1R, NT5DC2, RPS16, RPS19

Decreased expression (3):
- TEX2 (testis expressed 2)
- ACO1 (aconitase 1)
- YIPF4 (Yip1 domain family member 4)

Gene list: AD-70-TH82_10uM
Dose=10uM, (4R)-2-amino-4-(4-fluoro-3-(2-fluoropyridin-3-yl)phenyl)-4-(4-methoxy-3-methylphenyl)-1-methyl-1H-imidazol-5(4H)-one, beta-Secretase 1 (BACE1) Inhibitors targeting BACE1 (Novartis, 45488105)
Link: https://pubchem.ncbi.nlm.nih.gov/compound/45488105
